Latamoxef
Homo sapiens, Enrichr library LINCS L1000 Chem Pert Consensus Sigs

Set type: genes differentially expressed after treatment with a drug or compound
Resource: https://maayanlab.cloud/sigcom-lincs/#/Download

Up-regulated or higher (248):
ABAT, ABCD3, ABHD3, ACSBG1, ACSL1, ACVR1B, ADCY9, ADGRB3, ADGRF5, ADGRG2, AFP, AGR2, AGT, AGTPBP1, AHNAK2, AHR, ALB, ALDH3B1, ANK2, ANPEP, ANXA5, APBB2, APOH, ARHGAP29, ASCL1,
AUTS2, AXL, AZGP1, BRINP3, CA12, CANT1, CD93, CDKN2C, CDS1, CHP2, CILP, CITED2, COBL, COL6A1, COL6A3, COPS8, COTL1, COXFA4L2, CPE, CRYAB, CST3, CST4, CST6, CSTA, CTSZ,
CX3CR1, CXCL14, CYB561, CYB5A, DCLK1, DDAH1, DEFB1, DEGS1, DHRS2, DKK1, DLC1, DPYSL2, DSC1, DYNC1LI1, EBNA1BP2, ECHDC3, EGLN3, EHD4, EIF4E, ENDOD1, ENOPH1, ENPP1, EPB41L3, EPHX1, EPS8,
ETV1, EXPH5, F2RL1, FABP5, FABP7, FAIM, FAM216A, FAR2, FKBP10, FLG, FRY, G0S2, GATM, GLB1L2, GLDC, GLTP, GNA11, GNAQ, GOLM1, GPC3, GPM6B, GPSM2, GSPT2, HAL, HGF,
HMG20B, HMGCS2, HOXC10, HOXC6, HSPB8, HTRA1, IFNGR1, IL6ST, IMPA2, IMPACT, INSR, IQGAP2, ITM2A, KCNJ16, KCTD5, KHDRBS3, KIF1A, KIT, KRT1, KRT10, KRT14, KRT2, KRT5, LAMP5, LCE2B,
LIMCH1, LPAR1, LSM5, LY6D, LY86, LYZ, LZTFL1, MARCKS, MATN2, MBP, ME2, METRN, MFAP3L, MGAT2, MGLL, MOCOS, MPC1, MT1E, MUC5AC, MXRA5, MYO6, NAT1, NFATC3, NHERF1, NME5,
NNMT, NOL3, NR1D2, NTRK2, OAT, OGFRL1, OSBPL1A, PABPC4, PAPSS2, PAQR3, PDZK1, PEG3, PERP, PIP, PKN1, PLAC8, PLIN2, PLIN3, PLLP, PLP2, PLPPR4, PLS3, PNMA1, PNMA2, PPARGC1A,
PRPF4, PTN, RBBP8, RBKS, RBM3, RBM47, RBP4, RCAN2, RHOB, RNASET2, RNF128, RNF4, RP2, RPS6KA2, S100A10, S100A11, S100A2, SCGB2A1, SCGB2A2, SCNN1A, SDC2, SFTPA2, SLC19A2, SLC39A8, SLIT2,
SOAT1, SORBS2, SOS2, SPA17, SPAG16, SPINT2, SRPX, ST3GAL6, STEAP3, STK39, SYBU, SYNJ2, TBC1D31, TF, TFPI, THBS4, TMED2, TMEM100, TMEM204, TMEM45A, TMT1A, TOMM34, TOX3, TPPP3, TPSAB1,
TPSB2, TRIM29, TSPAN1, TTC39A, TUBB2A, TUBB2B, TUBB3, TUBB4B, TWIST1, TXN, TXNDC9, TYRP1, UBE2S, UCHL1, UGT2B28, USP6NL, WASHC5, WWC2, WWP2, YWHAB, ZBTB20, ZEB2, ZW10

Down-regulated or lower (244):
MDK, POU2AF1, SPON1, N4BP2L2, PLAU, LAX1, TNNI1, GOLGA8A, CD79B, MYH10, EIF2S3, MMP12, FNBP4, FIS1, PFKM, GALNT14, ITK, MRPS16, JCHAIN, DEFA5, TAPBP, CASP2, CD27, PNISR, STON1,
YME1L1, CDC16, TRIP6, ZSWIM8, PSMB9, PIM2, DNAJC9, PTGS2, COL4A5, TKT, PNOC, CEACAM1, DES, POLG2, CEACAM5, NDUFB2, SLC35E2B, CREM, CKM, LUC7L3, RNF43, IFITM1, GBP1, CXCL3, CD79A,
SLN, POLR2J2, CDKN1C, DNAJC12, C1QTNF3, PRF1, MEIS1, SLC16A1, SLC39A14, IRS2, COQ8A, GREM1, AGTR1, ITGB4, NAB1, CCR2, ZNF117, MRPL57, GSTK1, S100A8, POLR2H, POLR1D, DMXL2, MAGEA4, VGLL4,
RBM38, ST6GALNAC2, TBX3, GPNMB, TCIRG1, LGALS4, OLFM4, CCL5, NAMPT, PRKCA, REG3A, MAGEA3, SLC12A2, NDUFA1, CXCL10, TNFRSF17, CERK, NUP58, ERBB2, ABL1, RPL10, HSPB7, PSMB6, NEU1, FXR1,
MICU1, GSDMB, REG1A, SEM1, CEMIP, ZNF586, KCNK3, BASP1, SERPING1, PBXIP1, NPIPB3, KCNN3, AMIGO2, CHST2, RTN2, NCK1, ARGLU1, GPR171, MMP11, JMJD6, IL1A, MAP3K5, FILIP1L, WSB1, CD38,
SOS1, DEFA6, TRIM16, ROCK2, SCUBE2, CD8A, EGFL6, ADAM19, KCNN4, SAT1, MZB1, EPHB2, KLRB1, QPRT, MAGEA6, ATP2B4, DEPP1, LSM8, SLC6A14, GNLY, BIK, FXYD3, SPATS2, FKBP11, MME,
MPHOSPH8, GZMH, TNNT1, E2F5, CDC25B, PPP3CB, FOSB, TST, OBSL1, PPBP, CCNL1, ETS2, CXCL13, NPY1R, COL4A6, DUOX2, AMDHD2, CXCL1, TRMT2B, S100P, SEC24C, EPHB4, ANXA3, OGT, TNFRSF1B,
WEE1, SLCO4A1, PTP4A3, CD48, GANAB, GZMK, ISG20, MTMR11, KLK10, CCL11, PRAME, EPB41L2, TMEM158, GZMA, PLXND1, BCL11A, TRIM2, MSL1, PIM1, PSAP, SOCS2, HLA-DOB, IFITM3, PHF11, ZNHIT1,
CFB, COL11A1, MYL1, PSPC1, KIAA0753, PARP8, DMTF1, DRAM1, IVNS1ABP, CNPY2, TRAF5, KLK11, LGR5, TRAPPC3, SH3BGRL, SLC35F2, PILRB, CASP10, THBS3, SLAMF7, TPM2, TCEA2, ZFP36L2, DVL3, TNNC2,
ZC3H12A, ZMYM2, GZMB, TCIM, CDK14, STX16, CCNL2, WDR6, SIK1, CD46, PIEZO1, LCN2, IGFBP2, SEMA4C, CXCL11, ASS1, TNFSF10, GSAP, KRT13
